Organism: Homo sapiens
Source: Enrichr library LINCS L1000 Chem Pert
Set type: genes differentially expressed after treatment with a drug or compound
Resource: https://clue.io/

Up-regulated or higher (126):
NPAS2, UTP14A, ARHGAP33, MTMR8, PTMA, AURKA, NOX4, LYN, DDX28, TBC1D1, MARS1, MYLK, FRY, CD44, NRSN2, TAF6, NRP1, SYK, CALU, KCNJ3, OR10J1, SULT1E1, CCL17, TCP10L3, NABP1,
FOS, RAB3GAP2, LGI1, ID4, ATP2B3, TM9SF1, HDAC6, IFNW1, ZNF33B, GRM8, LILRB3, NOS2, DTX2, IL22RA1, AKR1B1, DMWD, ZNF492, EPOR, HTR5A, ECH1, TCF12, ENO1, LAMB4, ATXN10, XPNPEP1,
XBP1, IER3IP1, CA4, AQP1, B9D2, C11orf71, CHD8, AMDHD2, HNRNPAB, CAPN10, SLC5A6, AVEN, HUNK, ATP2B1, NRTN, BCLAF1, NPTN, DUSP4, PRCP, OPRM1, ZNF783, ZFAND5, JUN, FAM149B1, ABI2,
BCL6, NTRK2, KCNQ2, NPHS1, IQCH, JPT2, PRAMEF11, PPFIBP2, TCP10L, PLPBP, ARHGAP19, NALF1, ACKR4, ARHGAP35, MVP, PTGES, CACNA1D, NPTX1, SYNRG, C1QA, TMT1A, GRM5, ITGA2B, TNFRSF9, MYOZ2,
IFT81, SLC26A1, EDEM3, FAM168B, PTPN21, PRDM5, ATP1A1, C6orf62, LOX, PTPN22, HNRNPA3, HUS1, PAX8, BRD3OS, HSPG2, SMYD3, CCDC59, MLEC, CYP51A1, CTBP2, LPCAT4, EN1, ARIH1, APBA1, RREB1,
PPP2R3B

Down-regulated or lower (109):
- AASDHPPT (aminoadipate-semialdehyde dehydrogenase-phosphopantetheinyl transferase)
- ABHD2 (abhydrolase domain containing 2, acylglycerol lipase)
- ADAMTS2 (ADAM metallopeptidase with thrombospondin type 1 motif 2)
- AGL (amylo-alpha-1,6-glucosidase and 4-alpha-glucanotransferase)
- AKAP13 (A-kinase anchoring protein 13)
- ALDH6A1 (aldehyde dehydrogenase 6 family member A1)
- AMZ2 (archaelysin family metallopeptidase 2)
- ANKRD12 (ankyrin repeat domain 12)
- ANKRD2 (ankyrin repeat domain 2)
- AOX1 (aldehyde oxidase 1)
- AP3S2 (adaptor related protein complex 3 subunit sigma 2)
- APBB2 (amyloid beta precursor protein binding family B member 2)
- APC2 (APC regulator of Wnt signaling pathway 2)
- APOC4 (apolipoprotein C4)
- ARF1 (ARF GTPase 1)
- ARMC9 (armadillo repeat containing 9)
- ARMH3 (armadillo like helical domain containing 3)
- ATP2A3 (ATPase sarcoplasmic/endoplasmic reticulum Ca2+ transporting 3)
- ATP6V1D (ATPase H+ transporting V1 subunit D)
- ATRN (attractin)
- ATXN7L1 (ataxin 7 like 1)
- B3GALT1 (beta-1,3-galactosyltransferase 1)
- BABAM2 (BRISC and BRCA1 A complex member 2)
- BAHD1 (bromo adjacent homology domain containing 1)
- BRCA2 (BRCA2 DNA repair associated)
- BTBD7 (BTB domain containing 7)
- C9 (complement C9)
- CANT1 (calcium activated nucleotidase 1)
- CASKIN2 (CASK interacting protein 2)
- CASP2 (caspase 2)
- CCDC144A (coiled-coil domain containing 144A)
- CCDC25 (coiled-coil domain containing 25)
- CCL5 (C-C motif chemokine ligand 5)
- CD81 (CD81 molecule)
- CDH15 (cadherin 15)
- CENPC (centromere protein C)
- CENPN (centromere protein N)
- CHD3 (chromodomain helicase DNA binding protein 3)
- CIB2 (calcium and integrin binding family member 2)
- CLEC4E (C-type lectin domain family 4 member E)
- CLN3 (CLN3 lysosomal/endosomal transmembrane protein, battenin)
- CNNM1 (cyclin and CBS domain divalent metal cation transport mediator 1)
- COG7 (component of oligomeric golgi complex 7)
- COPB2 (coat protein complex I subunit beta 2)
- CRISP3 (cysteine rich secretory protein 3)
- CRYBB1 (crystallin beta B1)
- CRYZ (crystallin zeta)
- CYLD (CYLD lysine 63 deubiquitinase)
- DDX28 (DEAD-box helicase 28)
- DENND1A (DENN domain containing 1A)
- DEPDC5 (DEP domain containing 5, GATOR1 subcomplex subunit)
- DHX9 (DExH-box helicase 9)
- DSP (desmoplakin)
- DST (dystonin)
- DTNB (dystrobrevin beta)
- EGR1 (early growth response 1)
- EHMT1 (euchromatic histone lysine methyltransferase 1)
- ELK4 (ETS transcription factor ELK4)
- EML3 (EMAP like 3)
- EPHA3 (EPH receptor A3)
- ERBB2 (erb-b2 receptor tyrosine kinase 2)
- EVA1B (eva-1 homolog B)
- EXOSC1 (exosome component 1)
- FAM163A (family with sequence similarity 163 member A)
- FAM174B (family with sequence similarity 174 member B)
- FBP2 (fructose-bisphosphatase 2)
- FGFR1 (fibroblast growth factor receptor 1)
- FKBP1A (FKBP prolyl isomerase 1A)
- FMO5 (flavin containing dimethylaniline monoxygenase 5)
- FOXO4 (forkhead box O4)
- FST (follistatin)
- FUBP1 (far upstream element binding protein 1)
- GAPDH (glyceraldehyde-3-phosphate dehydrogenase)
- GBE1 (1,4-alpha-glucan branching enzyme 1)
- GINS2 (GINS complex subunit 2)
- GZMB (granzyme B)
- H3C11 (H3 clustered histone 11)
- HADHB (hydroxyacyl-CoA dehydrogenase trifunctional multienzyme complex subunit beta)
- HAND2 (heart and neural crest derivatives expressed 2)
- HFE (homeostatic iron regulator)
- HLA-DPA1 (major histocompatibility complex, class II, DP alpha 1)
- HLA-DRA (major histocompatibility complex, class II, DR alpha)
- HNRNPH2 (heterogeneous nuclear ribonucleoprotein H2)
- IGFBP3 (insulin like growth factor binding protein 3)
- JADE2 (jade family PHD finger 2)
- JPT2 (Jupiter microtubule associated homolog 2)
- LPGAT1 (lysophosphatidylglycerol acyltransferase 1)
- MISP (mitotic spindle positioning)
- NGRN (neugrin, neurite outgrowth associated)
- NIPSNAP1 (nipsnap homolog 1)
- NMT1 (N-myristoyltransferase 1)
- NPRL2 (NPR2 like, GATOR1 complex subunit)
- PAK6 (p21 (RAC1) activated kinase 6)
- PECR (peroxisomal trans-2-enoyl-CoA reductase)
- PGGHG (protein-glucosylgalactosylhydroxylysine glucosidase)
- PIK3R4 (phosphoinositide-3-kinase regulatory subunit 4)
- PLS1 (plastin 1)
- PTK2B (protein tyrosine kinase 2 beta)
- RAB11B (RAB11B, member RAS oncogene family)
- RAB27A (RAB27A, member RAS oncogene family)
- RFX5 (regulatory factor X5)
- RIGI (RNA sensor RIG-I)
- SFN (stratifin)
- SHB (SH2 domain containing adaptor protein B)
- SPP1 (secreted phosphoprotein 1)
- STAT5B (signal transducer and activator of transcription 5B)
- STXBP2 (syntaxin binding protein 2)
- TLR4 (toll like receptor 4)
- USP14 (ubiquitin specific peptidase 14)

Set: CPC018 A549 24H-ouabain-10.0
